Organism: Homo sapiens
Source: Harmonizome dataset Carcinogenome Chemical Perturbation Carcinogenicity Signatures
Set type: small molecule perturbation
Association: gene-small molecule perturbation associations by differential expression of gene following small molecule perturbation
Measurement: gene expression by L1000 assay

Increased expression (90):
- PPARG (peroxisome proliferator activated receptor gamma)
- SFTPB (surfactant protein B)
- MINDY1 (MINDY lysine 48 deubiquitinase 1)
- CXCL2 (C-X-C motif chemokine ligand 2)
- MLLT11 (MLLT11 transcription factor 7 cofactor)
- CIAO3 (cytosolic iron-sulfur assembly component 3)
- BACE2 (beta-secretase 2)
- HERC6 (HECT and RLD domain containing E3 ubiquitin protein ligase family member 6)
- STK10 (serine/threonine kinase 10)
- P4HTM (prolyl 4-hydroxylase, transmembrane)
- NT5DC2 (5'-nucleotidase domain containing 2)
- CHN1 (chimerin 1)
- SPTLC2 (serine palmitoyltransferase long chain base subunit 2)
- MUC1 (mucin 1, cell surface associated)
- CPSF4 (cleavage and polyadenylation specific factor 4)
- AMDHD2 (amidohydrolase domain containing 2)
- NFATC4 (nuclear factor of activated T cells 4)
- PIK3R3 (phosphoinositide-3-kinase regulatory subunit 3)
- DDIT4 (DNA damage inducible transcript 4)
- ANO1 (anoctamin 1)
- C2CD2 (C2 calcium dependent domain containing 2)
- IKZF1 (IKAROS family zinc finger 1)
- NOSIP (nitric oxide synthase interacting protein)
- CHMP6 (charged multivesicular body protein 6)
- ZBTB35 (zinc finger and BTB domain containing 35)
- TBP (TATA-box binding protein)
- RRAGA (Ras related GTP binding A)
- LOC122526780 (uncharacterized LOC122526780)
- PLAAT4 (phospholipase A and acyltransferase 4)
- RAX (retina and anterior neural fold homeobox)
- DDX23 (DEAD-box helicase 23)
- MEST (mesoderm specific transcript)
- SGCB (sarcoglycan beta)
- TSKU (tsukushi, small leucine rich proteoglycan)
- TMEM265 (transmembrane protein 265)
- TCF12 (transcription factor 12)
- BAD (BCL2 associated agonist of cell death)
- SYMPK (symplekin scaffold protein)
- DHX58 (DExH-box helicase 58)
- CASC3 (CASC3 exon junction complex subunit)
- PCBD1 (pterin-4 alpha-carbinolamine dehydratase 1)
- GDPD5 (glycerophosphodiester phosphodiesterase domain containing 5)
- VPS28 (VPS28 subunit of ESCRT-I)
- CDC34 (cell division cycle 34, ubiquitin conjugating enzyme)
- DHRS7 (dehydrogenase/reductase 7)
- PCK2 (phosphoenolpyruvate carboxykinase 2, mitochondrial)
- FUT3 (fucosyltransferase 3 (Lewis blood group))
- TBXT (T-box transcription factor T)
- PGAM4 (phosphoglycerate mutase family member 4)
- PCBP4 (poly(rC) binding protein 4)
- SHB (SH2 domain containing adaptor protein B)
- RND1 (Rho family GTPase 1)
- NR1H2 (nuclear receptor subfamily 1 group H member 2)
- NNT (nicotinamide nucleotide transhydrogenase)
- PKN1 (protein kinase N1)
- CCDC86 (coiled-coil domain containing 86)
- FIS1 (fission, mitochondrial 1)
- GADD45G (growth arrest and DNA damage inducible gamma)
- NPRL3 (NPR3 like, GATOR1 complex subunit)
- GRB10 (growth factor receptor bound protein 10)
- CDK6 (cyclin dependent kinase 6)
- SYNGAP1 (synaptic Ras GTPase activating protein 1)
- SERPINA5 (serpin family A member 5)
- PTGDR (prostaglandin D2 receptor)
- NOTCH1 (notch receptor 1)
- RSF1 (remodeling and spacing factor 1)
- FGF9 (fibroblast growth factor 9)
- GPATCH8 (G-patch domain containing 8)
- SH3BP4 (SH3 domain binding protein 4)
- LSR (lipolysis stimulated lipoprotein receptor)
- OSBP2 (oxysterol binding protein 2)
- MBNL3 (muscleblind like splicing regulator 3)
- WDTC1 (WD and tetratricopeptide repeats 1)
- MCHR1 (melanin concentrating hormone receptor 1)
- NDST1 (N-deacetylase and N-sulfotransferase 1)
- H2BC21 (H2B clustered histone 21)
- CLASRP (CLK4 associating serine/arginine rich protein)
- KLK12 (kallikrein related peptidase 12)
- SLC49A3 (solute carrier family 49 member 3)
- HSD17B3 (hydroxysteroid 17-beta dehydrogenase 3)
- PITX3 (paired like homeodomain 3)
- UBXN6 (UBX domain protein 6)
- GZMH (granzyme H)
- DIPK1A (divergent protein kinase domain 1A)
- ARHGAP12 (Rho GTPase activating protein 12)
- NR0B2 (nuclear receptor subfamily 0 group B member 2)
- RXRA (retinoid X receptor alpha)
- SKIC8 (SKI8 subunit of superkiller complex)
- PAX9 (paired box 9)
- ZNF609 (zinc finger protein 609)

Decreased expression (54):
- LDHD (lactate dehydrogenase D)
- SPAG4 (sperm associated antigen 4)
- THAP11 (THAP domain containing 11)
- ITFG1 (integrin alpha FG-GAP repeat containing 1)
- ACOT9 (acyl-CoA thioesterase 9)
- SCAND1 (SCAN domain containing 1)
- IARS2 (isoleucyl-tRNA synthetase 2, mitochondrial)
- TCFL5 (transcription factor like 5)
- CCNH (cyclin H)
- PCNA (proliferating cell nuclear antigen)
- CCNB1 (cyclin B1)
- CD320 (CD320 molecule)
- SLC7A5 (solute carrier family 7 member 5)
- OXA1L (OXA1L mitochondrial inner membrane insertase)
- SMNDC1 (survival motor neuron domain containing 1)
- ADI1 (acireductone dioxygenase 1)
- TCTN1 (tectonic family member 1)
- LRPAP1 (LDL receptor related protein associated protein 1)
- SLC35F2 (solute carrier family 35 member F2)
- CNDP2 (carnosine dipeptidase 2)
- FOS (Fos proto-oncogene, AP-1 transcription factor subunit)
- LSM6 (LSM6 homolog, U6 small nuclear RNA and mRNA degradation associated)
- BIRC2 (baculoviral IAP repeat containing 2)
- PSMG1 (proteasome assembly chaperone 1)
- CRYZ (crystallin zeta)
- BPHL (biphenyl hydrolase like)
- AGL (amylo-alpha-1,6-glucosidase and 4-alpha-glucanotransferase)
- SLC1A4 (solute carrier family 1 member 4)
- XPNPEP1 (X-prolyl aminopeptidase 1)
- BRCA1 (BRCA1 DNA repair associated)
- TM9SF2 (transmembrane 9 superfamily member 2)
- RWDD2B (RWD domain containing 2B)
- EAPP (E2F associated phosphoprotein)
- PRCP (prolylcarboxypeptidase)
- DUSP11 (dual specificity phosphatase 11)
- RBKS (ribokinase)
- ITGB1BP1 (integrin subunit beta 1 binding protein 1)
- ENOPH1 (enolase-phosphatase 1)
- MOK (MOK protein kinase)
- ZNF586 (zinc finger protein 586)
- ADSS2 (adenylosuccinate synthase 2)
- PSME1 (proteasome activator subunit 1)
- HLA-DMA (major histocompatibility complex, class II, DM alpha)
- DNM1L (dynamin 1L)
- GINS4 (GINS complex subunit 4)
- PECR (peroxisomal trans-2-enoyl-CoA reductase)
- MALT1 (MALT1 paracaspase)
- L2HGDH (L-2-hydroxyglutarate dehydrogenase)
- FBXL12 (F-box and leucine rich repeat protein 12)
- RWDD2A (RWD domain containing 2A)
- TOMM34 (translocase of outer mitochondrial membrane 34)
- MAP7D3 (MAP7 domain containing 3)
- AKAP8 (A-kinase anchoring protein 8)
- KIF2C (kinesin family member 2C)

Set: CRCGN014_HEPG2_3H:O09
3'-methyl-4-dimethylaminoazobenzene 49.2 um perturbation at 3 h in HEPG2 (Carcinogenome)
